Organism: Homo sapiens
Source: Enrichr library LINCS L1000 Chem Pert
Set type: genes differentially expressed after treatment with a drug or compound
Resource: https://clue.io/

Up-regulated or higher (62):
CLDN3, CST1, VSNL1, CD9, RBP1, FGF13, JUP, TMSB15A, CADM1, CD24, RPS4Y1, SYT1, GSE1, KRT23, TGFBR2, ENPP1, NMU, RFNG, STMN2, CYTH1, CAP2, NR1H2, SKAP2, VCAN, COMP,
LBH, TRIB2, ASXL2, HOMER2, PLK2, DLK1, COL15A1, SFRP1, GPX3, PTPRN2, BEX1, AZGP1, TXNIP, HMOX1, NEFH, C6orf62, TMT1A, FOLR1, THBS1, CRIP2, DDX3Y, RELN, TIMP3, MAB21L2, CHIC2,
GNAI1, TUBB, KDM5D, CALD1, EIF1AY, EPHA3, MGP, KLC1, SERPINF1, TFF1, NID2, HOXA5

Down-regulated or lower (27):
- AKR1C3 (aldo-keto reductase family 1 member C3)
- ATP1B1 (ATPase Na+/K+ transporting subunit beta 1)
- BMP2 (bone morphogenetic protein 2)
- CAV1 (caveolin 1)
- CCDC86 (coiled-coil domain containing 86)
- CKAP4 (cytoskeleton associated protein 4)
- CP (ceruloplasmin)
- ETS2 (ETS proto-oncogene 2, transcription factor)
- EXT1 (exostosin glycosyltransferase 1)
- G0S2 (G0/G1 switch 2)
- G3BP1 (G3BP stress granule assembly factor 1)
- GATM (glycine amidinotransferase)
- HBB (hemoglobin subunit beta)
- HES1 (hes family bHLH transcription factor 1)
- HPGD (15-hydroxyprostaglandin dehydrogenase)
- ID1 (inhibitor of DNA binding 1)
- IKZF1 (IKAROS family zinc finger 1)
- LAMC2 (laminin subunit gamma 2)
- LTF (lactotransferrin)
- LUC7L3 (LUC7 like 3 pre-mRNA splicing factor)
- MAGEA3 (MAGE family member A3)
- MAGEA6 (MAGE family member A6)
- PLTP (phospholipid transfer protein)
- PPARG (peroxisome proliferator activated receptor gamma)
- PSPH (phosphoserine phosphatase)
- SPINK1 (serine peptidase inhibitor Kazal type 1)
- XIST (X inactive specific transcript)

Gene list: LJP006 MCF10A 3H-MK-2206-0.37
